Organism: Homo sapiens
Source: Harmonizome dataset RummaGEO Drug Perturbation Signatures
Set type: drug perturbation
Association: gene-drug perturbation associations by differential expression of gene following drug perturbation
Measurement: gene expression by RNA-seq

Increased expression (1079):
AACS, AARS1, AASDHPPT, AASS, ABCB1, ABCE1, ABI2, ACBD3, ACKR3, ACVR1C, ACVR2B, ADAM21, ADAM28, ADAMTS16, ADAMTSL5, ADGRA3, ADGRB1, ADM2, AFDN, AFF4, AGBL3, AHI1, AIM2, AKR1B10, ALCAM,
ALDH1L2, ALG1, ALG11, ALG2, ALKBH8, ALPK2, ANKFN1, ANKIB1, ANKRD17, ANKS6, ANO5, AP3B1, AP3D1, AP4S1, APP, ARCN1, ARF4, ARFGAP3, ARFGEF2, ARFGEF3, ARHGAP10, ARHGAP12, ARHGAP20, ARHGAP31, ARHGAP32,
ARHGAP39, ARHGAP5, ARHGEF16, ARHGEF26, ARMCX2, ARMCX3, ARRDC1, ASAP3, ASCC3, ASH1L, ASNS, ASPHD2, ASS1, ATF5, ATN1, ATP10D, ATP2A2, B3GNT9, B4GALNT1, BAG3, BARHL1, BBC3, BBS12, BBX, BCAR3,
BCAT2, BCL6B, BCL9, BEND6, BHLHA15, BHLHE41, BICD1, BIRC3, BMP4, BMPR2, BOD1, BPNT2, BRD2, BRMS1L, BTBD7, BUB3, BUD23, C19orf67, C21orf91, C2CD4C, C3orf52, CABLES1, CACTIN, CADM1, CADM4,
CADPS, CADPS2, CALCA, CALCB, CALCRL, CALR, CALU, CAMSAP2, CAND2, CANX, CAPN7, CARMIL1, CARS1, CASK, CASP12, CASP3, CASP7, CAV1, CAV2, CBLN3, CBX6, CCDC102A, CCDC110, CCDC144A, CCDC47,
CCDC50, CCDC90B, CCL1, CCN2, CCND1, CCNO, CCPG1, CD274, CD276, CDC42BPB, CDC42EP1, CDK14, CDKL5, CDKN2A, CDR2, CEBPG, CECR2, CEND1, CEP112, CEP126, CEP15, CEP170B, CERCAM, CFAP54, CFAP65,
CFAP73, CFAP91, CFAP96, CFAP97, CFL2, CGB7, CGN, CHAC1, CHD6, CHD9, CHIC1, CHMP4C, CHPF, CHRNA5, CHSY3, CISH, CLCA4, CLDND1, CLIC4, CLIC5, CLIP1, CLOCK, CLPTM1, CLPTM1L, CLVS1,
CNIH1, CNN3, CNTN5, COBLL1, COG3, COG6, COL4A3, COL4A4, COL4A6, COLEC10, COMMD3-BMI1, COPB1, COPG1, COXFA4L2, CREB3L2, CREB3L4, CRIM1, CRYBG3, CSH2, CSNK1E, CSNK1G3, CTIF, CTNNA2, CUL5, CXXC4,
CYB561, CYP27B1, CYP2R1, CYP51A1, DAB2IP, DAD1, DBN1, DCAF4, DCBLD1, DCC, DCTD, DDAH1, DDX10, DENND5B, DEPTOR, DERL1, DIO2, DIPK1A, DIRAS2, DISP2, DKK1, DLG1, DLG5, DMGDH, DMKN,
DMRTA1, DMWD, DNAJB11, DNAJB9, DNAJC10, DNAJC18, DNAJC25, DNAJC5B, DNAL1, DNASE2, DNLZ, DOCK3, DOCK4, DOCK6, DORIP1, DPAGT1, DPF1, DPH7, DST, DUSP28, DYNC1LI2, E2F5, E2F6, ECPAS, EDA2R,
EDEM1, EEF1AKMT3, EFNA5, EGFL7, EHBP1, EHMT1, EIF2AK3, EIF2AK4, EIF5, ELAPOR2, ELL, ELL2, ELOVL4, EMC7, EML5, EML6, EMSY, ENAM, ENDOU, ENOPH1, ENTPD4, EPB41L4A, EPB41L5, EPHA6, EPOP,
EPRS1, ERBB4, ERC1, ERC2, ERGIC2, ERN1, ERV3-1, ERVMER34-1, ESR1, ESR2, ESRRG, ETV1, EVC, EVI5L, EVPLL, EXD2, EXOC6B, EXOG, EXT1, EYA2, F2R, FAAH2, FAIM, FAM114A1, FAM161A,
FAM171B, FAM174A, FAM3C, FARP1, FARP2, FAT4, FBXO16, FCRL4, FER, FERMT2, FGF12, FGF13, FICD, FITM2, FKBP14, FKRP, FMN1, FNDC3A, FNDC3B, FOXD1, FOXG1, FOXP2, FRAS1, FRMD6, FRMPD4,
FRS2, FZD7, G3BP2, GABRA4, GABRR2, GALNT15, GALNT3, GANAB, GAP43, GAREM1, GARS1, GAS1, GAS6, GFPT1, GJB2, GLI1, GLIS2, GLIS3, GLS2, GMFB, GMPPA, GNE, GNL3, GNPNAT1, GOLGA2,
GOLGA3, GOLGA8B, GOLGB1, GOLIM4, GOLT1A, GORASP2, GPAT2, GPATCH2, GPATCH2L, GPHN, GPR143, GPR37, GPR63, GPRASP2, GPRIN1, GPT2, GRAMD1C, GRB7, GREB1, GRID2, GRM8, GRWD1, GULP1, H2AC6, H2BC12,
H2BC15, H2BC5, H3C7, H4C15, HACD2, HACL2, HAX1, HDAC9, HDLBP, HECTD2, HEG1, HERPUD1, HES7, HEY1, HEY2, HID1, HIPK2, HIVEP1, HIVEP2, HLCS, HM13, HMX2, HS2ST1, HSP90B1, HSPA13,
HSPA5, HSPA9, HTR4, HYOU1, IARS1, IBTK, IER3IP1, IFIH1, IFNLR1, IFT57, IGSF11, IL12A, IL36RN, IL6ST, ILDR1, IMPG1, INHBE, INPP5F, IQCB1, IRF4, IRX5, ITGA3, ITGA6, ITGA8, ITGAV,
ITGB8, ITPR3, IZUMO4, JCHAIN, KANK1, KCNA2, KCNH8, KCNK15, KCNK4, KCNN3, KCNQ3, KCNQ5, KCNS3, KCP, KCTD1, KCTD14, KDELR1, KDELR2, KDELR3, KHDRBS3, KIAA1191, KIAA1217, KIF1C, KIF21A, KIF3A,
KIF3B, KL, KLC1, KLC3, KLF15, KLHL14, KLHL24, KLHL28, KLHL4, KLHL5, KLHL6, KMT2A, KTN1, LAMA2, LAMC1, LAMP3, LAPTM4A, LAPTM4B, LARP6, LCA5, LCORL, LGALS1, LGALS14, LHX8, LIMK1,
LIN54, LMAN1, LMCD1, LOC101928965, LOC102724560, LONP1, LORICRIN, LPIN1, LPXN, LRFN3, LRIG3, LRP12, LRP6, LRRC49, LRRC59, LRRN1, LSG1, LSR, LTBP4, LURAP1L, LYPD6, LYPD6B, LYSMD3, LZTFL1, LZTS3,
MAB21L1, MAGED1, MAGED2, MAGED4, MAGEF1, MAGI3, MAN2A1, MANEA, MANEAL, MANF, MAP1B, MAP3K14, MAP3K21, MAP3K9, MAP4, MAP4K3, MAPK11, MAPK12, MARS1, MB21D2, MBNL2, MBTPS2, MCC, MCFD2, MDM2,
MED17, MEF2C, MEGF8, MEIOSIN, MELTF, MESD, METAP2, METRN, MFAP2, MFSD2A, MGARP, MIA3, MICU3, MIS12, MKX, MLF1, MMP12, MNAT1, MOGAT2, MON2, MORC1, MORF4L2, MOSMO, MOXD1, MPG,
MPRIP, MPZL1, MRPL36, MRPL41, MSANTD3-TMEFF1, MSANTD4, MTCL1, MTCL2, MTHFD1L, MTHFD2, MTMR2, MTUS1, MTX3, MUC20, MUC4, MYADML2, MYCBP2, MYDGF, MYH15, MYO1B, MYO1E, MYO5B, MYO6, MYRIP, NAA30,
NABP1, NAV1, NBDY, NBEA, NBPF20, NCDN, NCKAP1, NCOA3, NDFIP2, NDNF, NDUFAF4, NDUFS6, NECTIN3, NEMP2, NEXMIF, NF1, NFAT5, NFATC4, NFE2L1, NFXL1, NID2, NIPAL1, NKX3-2, NLGN4X, NOL3,
NOL4, NOMO1, NOMO2, NOTCH2NLB, NPAS1, NPAS3, NPNT, NRBP2, NRSN2, NSMF, NSUN7, NT5E, NTAQ1, NTM, NUDT11, NUDT9, NUGGC, NXPH4, OAF, OCIAD1, ODAD2, ODR4, OR2A1, OSBP, OTOGL,
OTP, OTX1, OXR1, P2RY10, P3H4, P4HA2, PACSIN3, PALM2AKAP2, PALS1, PALS2, PANX1, PAPPA2, PARD3, PARD3B, PARM1, PARP2, PAWR, PCDH10, PCDHB10, PCDHB13, PCDHB14, PCDHB8, PCDHB9, PCDHGA11, PCDHGA12,
PCDHGA2, PCDHGA4, PCDHGA6, PCDHGB2, PCDHGB3, PCDHGB7, PCDHGC3, PCK2, PCNX1, PDCD1LG2, PDCD5, PDE4DIP, PDIA4, PDLIM3, PDPK1, PEA15, PEPD, PERM1, PERP, PEX12, PFN2, PGM3, PHC3, PHGDH, PIGG,
PIM2, PIP5K1C, PJA1, PKD1, PLEKHA7, PLEKHG7, PLEKHN1, PLIN4, PLK2, PLOD2, PLPP1, PLXNA1, PMAIP1, PMEPA1, PMM2, PNMA1, PNPLA7, PODXL2, POGLUT3, POU2AF1, PPFIA3, PPP1R13B, PPP2R5E, PPP3CA, PRDM15,
PRDX4, PRKCI, PRKD1, PRMT1, PROB1, PROX1, PRPH2, PRRC1, PRSS16, PSAT1, PSG7, PSPH, PTGES2, PTPRG, PTPRK, PXDNL, RAB11FIP5, RAB36, RAB39B, RAB3B, RALGAPA1, RALGPS2, RAPGEF4, RAPGEF5, RASGRP3,
RASL11B, RASSF6, RASSF8, RBFOX2, RBP1, RCN1, RDH11, RDX, REP15, RGPD6, RHOB, RHPN2, RIMS1, RIMS2, RIOX2, RMP64, RNF207, ROBO1, RPH3AL, RPN1, RPN2, RPRM, RPS27L, RSF1, RTKN,
RTL5, RUNX1T1, RWDD2A, RXYLT1, SACK1G, SAMD15, SAMD4B, SAMD8, SARS1, SATB2, SAV1, SAXO2, SCAND3, SCARB2, SCD5, SCFD1, SCIN, SCN2A, SCN3A, SCRN1, SDAD1, SDF4, SDR42E1, SEC13, SEC23A,
SEC23B, SEC24A, SEC24D, SEC31A, SEC61A1, SECISBP2L, SEL1L, SELENOM, SEMA3D, SEPTIN10, SERPINA2, SERPINE2, SERTM2, SESN2, SETBP1, SETD7, SGCB, SGCE, SH3PXD2A, SH3RF1, SHC1, SHISA2, SHISA3, SHMT2, SHROOM1,
SHROOM2, SHROOM3, SIPA1L1, SIPA1L3, SIX4, SIX5, SLAIN2, SLC10A6, SLC12A4, SLC16A7, SLC25A22, SLC25A23, SLC25A36, SLC25A43, SLC2A13, SLC30A3, SLC30A4, SLC30A5, SLC33A1, SLC35A2, SLC35B4, SLC35E1, SLC35F1, SLC35F2, SLC35F5,
SLC35G2, SLC38A2, SLC39A10, SLC39A14, SLC39A6, SLC39A7, SLC39A9, SLC41A2, SLC45A2, SLC52A2, SLC7A11, SLCO4A1, SLCO5A1, SLIT2, SLTM, SMAD1, SMIM13, SND1, SNX25, SNX31, SOWAHB, SOWAHC, SOX5, SPATA20, SPATS2,
SPATS2L, SPINK5, SPIRE1, SPRR2A, SQLE, SRP54, SRPRB, SSR3, ST6GAL1, ST6GALNAC5, STARD10, STARD13, STT3A, STX5, STXBP6, SUN1, SURF4, SUSD5, SV2C, SYBU, SYNGR3, SYNJ2BP, SYT1, SYT16, SYT9-AS1,
TACR2, TASOR2, TBC1D12, TBC1D16, TBC1D19, TBC1D26, TBC1D28, TBC1D30, TBC1D9, TBL2, TBX3, TCEAL2, TCP11L1, TCTN1, TECTA, TEX9, TFAP2A, TFG, TGFBR3L, TGIF1, THSD1, TIFA, TIGD2, TIMP1, TJP1,
TLCD5, TLR6, TM9SF1, TM9SF4, TMBIM6, TMCC3, TMED10, TMED2, TMED5, TMED7, TMED9, TMEFF2, TMEM126A, TMEM135, TMEM140, TMEM171, TMEM178A, TMEM182, TMEM184C, TMEM192, TMEM198, TMEM200A, TMEM208, TMEM214, TMEM229A,
TMEM263, TMEM33, TMEM39A, TMEM45A, TMEM59L, TMEM64, TMEM65, TMEM74, TMEM87B, TMTC1, TMTC2, TNFRSF13B, TNFRSF18, TOGARAM1, TOX2, TP53INP1, TP63, TPBG, TPM4, TRAF3, TRAM2, TRIB3, TRIM2, TRIM47, TRIM55,
TRPC3, TRPV3, TSHR, TSHZ2, TSLIG3A, TSTD2, TTC28, TTLL7, TUFT1, TULP4, TVP23B, TVP23C-CDRT4, TWF1, TWSG1, TXNDC15, TYRP1, TYW1, UAP1, UBE2E2, UBE2QL1, UBE4A, UBXN4, UBXN7, UCHL1, UCK2,
UFM1, UFSP2, UGGT2, UGT8, ULBP1, ULBP3, UNC13B, USH2A, USO1, USP13, USP40, USP46, USP53, VAV2, VDR, VEZT, VLDLR, VOPP1, VSIG10L, VSIG2, VSX1, VWA7, VXN, WARS1, WASL,
WDR17, WDR38, WFS1, WHRN, WIZ, WNK3, WNT5A, WNT5B, WNT9A, WWC2, WWTR1, XIAP, XKR6, XPOT, XRN1, XRRA1, YES1, YIF1A, YKT6, ZBTB21, ZBTB38, ZBTB41, ZBTB42, ZBTB8A, ZC2HC1A,
ZC3H12C, ZCCHC7, ZDBF2, ZDHHC23, ZDHHC9, ZFHX2, ZFP28, ZFP37, ZFP64, ZFYVE9, ZIM3, ZMAT3, ZMPSTE24, ZMYND19, ZNF177, ZNF197, ZNF215, ZNF222, ZNF226, ZNF227, ZNF233, ZNF274, ZNF280C, ZNF302, ZNF304,
ZNF35, ZNF367, ZNF383, ZNF415, ZNF417, ZNF426, ZNF432, ZNF470, ZNF471, ZNF496, ZNF532, ZNF547, ZNF561, ZNF562, ZNF582, ZNF583, ZNF585A, ZNF585B, ZNF587, ZNF608, ZNF614, ZNF644, ZNF718, ZNF827, ZNF841,
ZNF91, ZP2, ZSWIM4, ZSWIM5

Decreased expression (549):
ABCB6, ABCC3, ABO, ABTB3, ACHE, ACKR1, ACRBP, ACSBG1, ACSL6, ADAP1, ADD2, ADGRG3, ADRA2A, AFAP1L2, AFF2, AHSP, AIF1, AIFM3, AK1, AKR1C3, ALAD, ALAS2, ALDH1A1, ALDH3B1, ALOX15B,
ALPL, ANK1, ANKLE1, ANO7, ANXA3, AOAH, APOBEC3A_B, APOBR, APOC1, AQP9, ARMH1, ARRB1, ARRB2, ARSD, ART4, ASB9, ASCL2, ASGR2, ATOH8, ATP10A, ATP1B2, ATP8B4, AZU1, BAALC, BACH2,
BLVRA, BLVRB, BMX, BPGM, BPI, BSPRY, C19orf84, C1orf162, C1QTNF4, C21orf58, C22orf15, C3AR1, C5AR1, CA1, CA2, CA3, CA4, CACNA1H, CALHM6, CCL14, CCL23, CCNE1, CCRL2, CD1C, CD1E,
CD2, CD226, CD24, CD247, CD27, CD300C, CD300E, CD300LF, CD33, CD34, CD36, CD3D, CD3E, CD4, CD40LG, CD52, CD84, CDA, CDH5, CDKN2C, CDKN2D, CEACAM21, CEACAM4, CEACAM6, CEACAM8,
CEBPE, CES1, CES4A, CFH, CFP, CHI3L1, CHI3L2, CLEC10A, CLEC12A, CLEC12B, CLEC14A, CLEC4D, CLEC4E, CLEC4G, CLEC7A, CLEC9A, CLSTN1, CMBL, COL23A1, CORO2A, CPXM1, CR1, CR1L, CRACDL, CREB3L3,
CRIP3, CRISP3, CRISPLD2, CRYGD, CSF2RB, CSF3R, CST7, CTSE, CTSG, CXCR1, CYBB, CYP27A1, CYP2S1, CYP4F2, CYP4F3, CYTL1, CYYR1, DCANP1, DEFA1, DEFA1B, DEFA4, DLC1, DMTN, DNAH10, DNAJA4,
DNASE1L3, DNTT, DOK2, DTX1, DUSP13A, E2F2, ECRG4, EFCC1, EGFL8, ELANE, EMID1, EPB42, EPCAM, EPHB6, EPOR, ERG, ERMAP, ESPN, EVPL, FA2H, FAM178B, FAM78A, FAXDC2, FBP1, FBXO7,
FCAR, FCER1A, FCER1G, FCGR1A, FCN1, FECH, FFAR2, FFAR3, FGR, FHDC1, FNDC10, FPR1, FPR2, FRY, FUT1, FXYD2, FXYD6-FXYD2, FYB1, FZD9, FZR1, GATA1, GCNT2, GDPD5, GFI1B, GGTA1,
GIMAP1, GIMAP5, GLIPR2, GLT1D1, GLUL, GLYAT, GMPR, GNA15, GNGT2, GNLY, GOLGA7B, GPA33, GPIHBP1, GPR162, GPR27, GPR84, GRAMD1B, GRAP2, GSN, GYPB, GYPE, GZMH, H2AJ, H3-3B, HBA1,
HBA2, HBB, HBD, HBQ1, HCK, HCST, HEMGN, HEPACAM2, HLA-DMB, HLA-DOA, HLA-DPA1, HLA-DQB2, HLA-DRB1, HLA-DRB3, HMBS, HMGB2, HMGN2, HOOK3, HPGDS, HRH2, HTR1F, HYAL3, ICAM4, IFI30, IFIT1B,
IFITM2, IGFBP2, IGFBP7, IGLL1, IL18, IL2RA, IL2RB, IL32, IL40, IL6ST-DT, IMPA2, IPCEF1, IRF8, ITGA9, ITGAM, ITGAX, ITGB2, JUP, KCNAB3, KCNH2, KEL, KIF20B, KLF1, KLHDC8A, KLHDC8B,
KLRG1, KLRK1, KRT1, KRT13, LAIR1, LBR, LCK, LCN2, LDB2, LGALS3, LGALS9, LILRA2, LILRA5, LILRA6, LILRB2, LILRB4, LIM2, LIN7A, LMO2, LOC124905743, LOXHD1, LPAR5, LPO, LRG1, LRP5,
LRRC25, LRRC75A, LTB, LTF, LXN, LY6G6F, LYZ, MACROH2A1, MALRD1, MAML3, MAOB, MARCO, MATK, MEOX1, MFSD2B, MINDY4, MLC1, MMP28, MMP9, MPIG6B, MPO, MPP7, MRGPRE, MS4A1, MS4A3,
MT1F, MTURN, MXD3, MYB, MYBPH, MYL4, MYO1F, MYO1G, MYO7B, MYZAP, NATD1, NCOR2, NDUFA2, NEFL, NFAM1, NFE2, NFIA, NINJ2, NKG7, NLRP3, NMU, NPL, NRGN, NT5M, NTNG2,
OR10Z1, OR2T8, OR52N4, OR6N1, ORM1, OSBP2, OSBPL5, OSCAR, P2RY13, PADI2, PADI4, PAGE2B, PAQR9, PARP15, PAX5, PBX1, PCDHGA5, PCSK9, PDE6H, PDZK1IP1, PEAR1, PEMT, PGAP1, PGLYRP1, PHOSPHO1,
PI16, PIGS, PIK3R5, PIK3R6, PIKFYVE, PKLR, PLAC8, PLB1, PLBD1, PLEK2, PLEKHG3, PLPP4, PLPPR3, PLVAP, PLXDC2, PPP1R27, PRAM1, PRKAR2B, PROM1, PRR5, PRRT4, PRSS36, PRSS57, PRTN3, PSTPIP2,
PTAFR, PTGER4, PTH2R, PTPRC, PTPRJ, PYCARD, QPCT, RAB20, RAB3C, RAB44, RASGEF1A, RASGRP2, RASGRP4, RBBP8NL, RBP7, RET, RFESD, RFLNB, RFPL2, RGL4, RHAG, RHCE, RHOU, RHPN1, RIPOR2,
RIPOR3, RNASE2, RNASE3, RNF130, RNF144B, RNF175, ROGDI, RPIA, RPS6KA1, RSPO1, RTN1, RUBCNL, S100A4, S100A8, S100B, S100P, SAMD3, SAPCD1, SBK1, SEC14L4, SELENBP1, SELL, SERP2, SERPINA1, SERPINB1,
SESN3, SEZ6L, SFRP2, SH2D1A, SIGIRR, SIGLEC10, SIPA1, SLC11A1, SLC22A16, SLC24A4, SLC25A39, SLC27A2, SLC2A1, SLC2A14, SLC2A4, SLC43A1, SLC44A2, SLC4A1, SLC7A10, SLCO1B1, SLFN14, SLPI, SMAD6, SMARCD3, SMIM1,
SMIM24, SMIM29, SMIM5, SNCA, SNX22, SORL1, SOX6, SPI1, SPNS2, SPNS3, SPTA1, SPTB, ST14, ST6GALNAC1, ST8SIA6, STAT5A, STMP1, SULT1A3, SUSD1, SYK, SYN2, SYNGR1, SYTL4, TACSTD2, TAL1,
TALDO1, TANGO2, TARP, TC2N, TCN1, TESC, TESMIN, TESPA1, TFF3, TFR2, TGM3, TINAGL1, TKT, TLR2, TMCC2, TMEM71, TMEM86B, TMIGD2, TMSB4X, TNFRSF1B, TNFSF12-TNFSF13, TNS1, TPPP3, TPSAB1, TREM1,
TRH, TRIM10, TRIM15, TRIM58, TSKS, TSPAN15, TSPAN18, TSPAN2, TSPAN33, TSPO2, TSPYL5, TUBAL3, TYROBP, UBAC1, ULK2, UPK3A, UTF1, UTS2, VENTX, VSTM1, VWF, YPEL4, ZAP70, ZNF683

Gene list: GSE76425_0_v_7_lenalidomide_human
bmpc mm n/ normal plasma cells disease state bone marrow vs pdlen6 mm 11 multiple myeloma cells disease state patients bone marrow (RummaGEO, )
Study: GSE76425
Link: https://rummageo.com/term-search?q=GSE76425
